Organism: Homo sapiens
Source: Enrichr library LINCS L1000 Chem Pert
Set type: genes differentially expressed after treatment with a drug or compound
Resource: https://clue.io/

Up-regulated or higher (185):
AAK1, AASS, ADCYAP1, ADH5, AGO2, AIRIM, AKAP8L, AKR1B1, ALG12, ALOX5AP, ANKRA2, AP2S1, APEH, APOE, APOO, AQP1, ARHGAP33, ARHGAP35, ARHGEF3, ARID1A, ARIH1, ART1, ART3, ASIC2, ASRGL1,
ATF1, ATP11A, ATP1A1, ATRX, ATXN10, AURKA, B4GALT4, BAIAP2, BAP1, BBX, BCR, BEX4, BSPRY, C11ORF48, C11orf71, CACNG5, CALM3, CALU, CAPRIN1, CARMIL1, CASP1, CASP6, CCDC59, CCR9, CD44,
CD84, CDC40, CDC45, CDHR1, CENPI, CEP68, CEP72, CEP76, CFH, CHMP1B, CLDN7, CLEC16A, CLU, CNPY2, CNTNAP2, COIL, COL11A1, COPZ2, CTBP2, CTSS, CXCR6, CYLD, CYP2R1, DCTD, DDX18,
DDX3X, DICER1, DKFZP434A062, DLEC1, DMWD, DPM2, DSN1, DTL, DTNA, DUSP6, DYNC2LI1, EDEM3, EI24, EIF1AX, EMC7, EN1, ENDOU, ENSA, EPHA3, EPOR, ERG, ERLIN1, ESR1, ETV2, FAM107A,
FAM131B, FAM149B1, FN1, FNBP1, FOXC2, FOXJ2, GLUL, GMPPA, GNL2, GOLGA2, GOLGB1, GRN, GYS1, HAVCR1, HAX1, HBB, HEMK1, HIGD1B, HNF4G, HNRNPAB, HNRNPH3, HOMER2, HOXA1, HSP90B1, HSPG2,
HTR5A, IFT122, IGHM, IL4R, ITGB1, ITGB3BP, ITM2B, JPT2, KIF18B, KLHL21, KNL1, KRT4, KXD1, LAP3, LDOC1, LINC00115, MIA2, MPC2, MPIG6B, NABP1, NOS3, NOSIP, NPRL2, NQO2, NREP,
PHGDH, PKP3, PMM2, POLE2, PRCP, PRKAG2, PRPF18, PTK2B, RAD50, RAP2A, REEP5, RER1, RETREG2, RFC2, RITA1, SGCB, SH3BP5, SIRT3, SLC19A4P, SMC1A, STIMATE, SUB1, SYK, SYNRG, TAF4,
TBC1D1, TGFB2, TLCD3A, TNK2, UBE2C, UBE3B, VWA7, ZC3H7B, ZNF512B, ZNF586

Down-regulated or lower (82):
- ABHD5 (abhydrolase domain containing 5, lysophosphatidic acid acyltransferase)
- ACAT1 (acetyl-CoA acetyltransferase 1)
- ACRV1 (acrosomal vesicle protein 1)
- ACTR5 (actin related protein 5)
- ADAM3A (ADAM metallopeptidase domain 3A (pseudogene))
- ADRB1 (adrenoceptor beta 1)
- AKAP13 (A-kinase anchoring protein 13)
- ANK3 (ankyrin 3)
- ANKRD2 (ankyrin repeat domain 2)
- AOAH (acyloxyacyl hydrolase)
- AP3S2 (adaptor related protein complex 3 subunit sigma 2)
- APOC4 (apolipoprotein C4)
- ARAP2 (ArfGAP with RhoGAP domain, ankyrin repeat and PH domain 2)
- ARF1 (ARF GTPase 1)
- ARMH3 (armadillo like helical domain containing 3)
- ASTN1 (astrotactin 1)
- ATP6V1D (ATPase H+ transporting V1 subunit D)
- ATXN7L1 (ataxin 7 like 1)
- B4GALT1 (beta-1,4-galactosyltransferase 1)
- BAD (BCL2 associated agonist of cell death)
- BBS4 (Bardet-Biedl syndrome 4)
- BCAR3 (BCAR3 adaptor protein, NSP family member)
- BRCA2 (BRCA2 DNA repair associated)
- CCR10 (C-C motif chemokine receptor 10)
- CD7 (CD7 molecule)
- CDH2 (cadherin 2)
- CEMP1 (cementum protein 1)
- CENPN (centromere protein N)
- CHD3 (chromodomain helicase DNA binding protein 3)
- CRY2 (cryptochrome circadian regulator 2)
- DAXX (death domain associated protein)
- DDX17 (DEAD-box helicase 17)
- DEGS1 (delta 4-desaturase, sphingolipid 1)
- DNAJC16 (DnaJ heat shock protein family (Hsp40) member C16)
- DNAJC9 (DnaJ heat shock protein family (Hsp40) member C9)
- DOT1L (DOT1 like histone lysine methyltransferase)
- DSP (desmoplakin)
- EFCAB14 (EF-hand calcium binding domain 14)
- EGFR (epidermal growth factor receptor)
- EGR1 (early growth response 1)
- ELK4 (ETS transcription factor ELK4)
- ELP5 (elongator acetyltransferase complex subunit 5)
- EPB41L1 (erythrocyte membrane protein band 4.1 like 1)
- ERAP2 (endoplasmic reticulum aminopeptidase 2)
- ERG28 (ergosterol biosynthesis 28 homolog)
- FGF2 (fibroblast growth factor 2)
- GLCE (glucuronic acid epimerase)
- GM2A (ganglioside GM2 activator)
- GUSBP11 (GUSB pseudogene 11)
- HNRNPDL (heterogeneous nuclear ribonucleoprotein D like)
- IGFBP3 (insulin like growth factor binding protein 3)
- IGHM (immunoglobulin heavy constant mu)
- IKBKE (inhibitor of nuclear factor kappa B kinase subunit epsilon)
- IL6ST (interleukin 6 cytokine family signal transducer)
- INPP5B (inositol polyphosphate-5-phosphatase B)
- JADE2 (jade family PHD finger 2)
- JMJD6 (jumonji domain containing 6, arginine demethylase and lysine hydroxylase)
- KRAS (KRas proto-oncogene, GTPase)
- LINC00574 (long independently transcribed non-coding RNA 574)
- LPAR2 (lysophosphatidic acid receptor 2)
- LPGAT1 (lysophosphatidylglycerol acyltransferase 1)
- LSR (lipolysis stimulated lipoprotein receptor)
- MAPKAPK2 (MAPK activated protein kinase 2)
- MDN1 (midasin AAA ATPase 1)
- NALF2 (NALCN channel auxiliary factor 2)
- NR5A1 (nuclear receptor subfamily 5 group A member 1)
- NUS1P3 (NUS1 pseudogene 3)
- PCM1 (pericentriolar material 1)
- PIN1 (peptidylprolyl cis/trans isomerase, NIMA-interacting 1)
- PPP1R17 (protein phosphatase 1 regulatory subunit 17)
- PSMB10 (proteasome 20S subunit beta 10)
- PTK2 (protein tyrosine kinase 2)
- RAB27A (RAB27A, member RAS oncogene family)
- RECK (reversion inducing cysteine rich protein with kazal motifs)
- SCARB1 (scavenger receptor class B member 1)
- SGSH (N-sulfoglucosamine sulfohydrolase)
- SHLD2 (shieldin complex subunit 2)
- SMARCC1 (SWI/SNF related BAF chromatin remodeling complex subunit C1)
- TMEM242 (transmembrane protein 242)
- TOR1A (torsin family 1 member A)
- WSB1 (WD repeat and SOCS box containing 1)
- ZMYM2 (zinc finger MYM-type containing 2)

Gene list: CPC006 NOMO1 6H-BRD-K92317137-10.0
